Gene list: GSE203131 0 V 1 ACETAMINOPHEN MOUSE
Species: Mus musculus
Database: Enrichr library RummaGEO DrugPerturbations 2025
Study: GSE203131
Set type: genes differentially expressed after treatment with a drug or compound
Resource: https://rummageo.com/

Up-regulated or higher (224):
Fgfr1, Csrp2, Plk3, ZNF623, Cdk18, Coq10b, Ung, Nudt6, Mafb, Slc37a4, Slc2a2, Irx1, Slc6a20b, Gorasp1, Plin5, Gnl3, Cstb, Gss, Plcxd3, Nob1, Plin4, Gde1, Dda1, Trmt61a, Bmp7,
Dbp, Pck1, St3gal5, Ntsr2, Hspa8, Rnf169, Ttpal, Surf2, Klf15, Lamtor3, Cebpb, Tat, Hexim1, Ostf1, Etnk2, Pex26, Tcim, Tsku, Nop2, Lad1, Sertad1, Efhd2, Tmem50a, Gpt2, Prr3,
Lsm1, Rbx1, Alpk1, Tmem82, Eif4a1, Lage3, Cln8, Aprt, Tspan4, Ift25, Usp2, Usp50, Max, Tuft1, Jmjd6, Lonrf1, Kyat3, Plbd2, Slc22a5, Pfkfb1, Fam107a, Spmip3, Fam53a, Map3k6, Isyna1,
Tef, Ccdc86, Slx9, Lpin2, Hip1r, Mtss1, Eif4ebp3, Nop56, Rrp12, Sac3d1, Slc20a1, Phf5a, Mat2a, Tbc1d10a, Grwd1, Erp27, Or1r1, Rbm15b, P2ry2, Srm, Slc25a22, Bnc2, Cebpzos, Ifrd1, Bri3,
Nudt3, Ptp4a1, Nrg4, Hsph1, Samd1, Apbb3, Lurap1l, Klc2, Nr1i2, Alas1, Arpp19, Eppk1, Ciart, Gins4, Igfbp2, Polr3d, Mchr1, Anxa7, Rundc3a, Pfkfb3, Got1, Errfi1, Chchd4, Pnpla2, Trim39,
Acot13, Rrs1, Ubl4a, Tbc1d8, Coq10a, Sap30, Cyth2, Dnajb9, Srsf4, Rab4a, Angptl4, Rrm2, Sdr39u1, Myl12b, Mrps25, Slirp, Trim8, Slc25a51, Ryr3, C2cd2l, Gpatch4, Tmc7, Syt12, Ppan, Rpp38,
Nol9, Bnip3, Dedd2, Snapc4, Luc7l, Clu, Ppp1r13l, B4galt5, Psmd9, Serpine1, Nwd1, Mepce, Hacd2, Lpin1, Flot1, Ywhaz, Rpl21, Baiap2l1, Slc12a4, Cep85, Lin52, Mak16, Nup35, Slc38a2, Snph,
Slc35g1, Ccdc152, Ccne1, Pierce2, Tob2, Ccdc85b, Polr3h, Taf1c, Ppat, Vamp8, Klc4, Rbm38, Tmem248, fh, Il17rb, Whr1, Peds1, Nol10, MORC2, Klf16, Ncdn, Slc25a32, Por, Upp2, Cyp19a1,
Ppme1, Grtp1, Prmt6, Fam187b, Palmd, Rhbdd2, Bcl7b, Herpud1, Lhfpl5, Nolc1, Crcp, Thap2, Stk35, Atp6v1e1, Il15ra, Dcun1d3, Fkbp5, Il12rb1, Ankrd37, Chd9, Polr2h, Nnmt, Pprc1, Spint2

Down-regulated or lower (251):
Dnmt3b Dtx4 Mthfr Primpol Cited2 Lhfpl1 Ccdc85c Vcl Clpx Ptk6 Hjv Pdgfc Cnksr3 Casp3 Hpgd Ptger2 Tmem144 Ston2 Ppp1r3b Pigr Trim21 Slc19a2 Hdac6 Nr3c2 Adcy9
Ngfr Tjp3 Rfx5 Stard13 Gfod1 Zbtb5 Sh3pxd2a Asap2 Rfx4 Snrnp200 Cdc42bpb Ca8 Tiam1 Loxl4 Slc16a1 Rnf34 Sipa1l3 Msmp Rims3 Ptprf Reck Sack1f Tert Lrrc3 Fam168b
Tep1 Tor3a Ttc7 Cep250 Lrrc8d Syne1 Map6d1 Rhpn2 Pou6f1 Ntn1 Ndrg1 Cnot1 Ndst1 Nmnat3 Rsad2 Wt1 Mpzl1 Trim69 Gpr157 Gask1a Abcc9 Atp7b Depp1 Bmf Slc67a2
Tmem123 Sp1 Zc3h12d Ldlrap1 Dlc1 Cxcl12 Il1a Lars2 Tmem47 Pde8b Tcf20 Lgalsl Nr2f2 Colec10 Mycbp2 Hus1 Trim14 Dixdc1 Foxk1 P2ry4 Svil Lrat Rai14 Gldc Llgl2
Plxna4 Dspp Wnt5a Zbtb46 Insig1 Zfp467 Ston1 Irf1 Atxn1l Rnf152 Dennd2d Ano1 S1pr3 Dapk1 Gsap Gpx8 Srcin1 Krt16 Rrm1 Usp12 Rnf141 Cirbp Sucnr1 Pm20d2 Ncald
Ppard Eepd1 Adra2b Rbpj Fyco1 Capn2 Shank2 Ccn4 Nod1 Casp9 S1pr1 Tbx20 Slc22a23 Tango6 Cmpk2 Csf2rb Mansc1 Slc44a1 Serinc5 P3h2 Lmnb1 Klf12 Ypel2 Armc8 Septin4
Pcdh18 B4galnt3 Gucy1b1 Hipk2 Srms Ago1 Tspyl4 Rnf125 Septin9 Chic1 Bmal1 Golm2 Pcdhgc3 Pik3r4 Chp2 Cgn Tjp2 Pofut1 Fzd6 Smarcd1 Npas2 Abi3bp Rab36 Ankrd50 Tgfbr3
Arhgef7 Cdc14b Wdr6 Mtmr9 Ptprj Chka Efnb1 Adamts1 Arhgap24 Sft2d2 Trim2 Reln Dcn Lsm11 Sgsm2 Tcf21 Kank1 Epg5 Trub2 Ccbe1 Ppp1r3c Sgpl1 Npr3 Tbcel Paip2b
Celsr1 Kif13b Tubb2a Nacc2 Gtf2ird1 Slc6a6 Bicral Lamb1 Avpr1a Gpam Arhgap23 Fsbp Gramd4 ZNF395 Nid2 Asap1 Tsc1 Efna3 Lonrf3 Tnfaip2 Bbc3 Sytl4 Gas1 Anp32e Adra1d
Lrfn3 Traf3ip2 Cntln Spata6l Fhip1a Tmcc3 Plxna2 Nuggc Mest Nup133 Rasl11b Tmem215 Zfp316 Sp4 Hcfc1 Fat4 Unkl Kif13a Pld1 Kcnj8 Rassf8 Pcnx4 Cdk5rap2 Cldn1 Fam168a
Rab32
